Set: CPC013 VCAP 6H-BRD-K80346834-10.0
Species: Homo sapiens
Database: Enrichr library LINCS L1000 Chem Pert
Set type: genes differentially expressed after treatment with a drug or compound
Resource: https://clue.io/

Up-regulated or higher (46):
- ADH5 (alcohol dehydrogenase 5 (class III), chi polypeptide)
- ALDOB (aldolase, fructose-bisphosphate B)
- APOE (apolipoprotein E)
- BSPRY (B-box and SPRY domain containing)
- CAPRIN1 (cell cycle associated protein 1)
- CCL25 (C-C motif chemokine ligand 25)
- CDHR1 (cadherin related family member 1)
- CEP97 (centrosomal protein 97)
- CLEC16A (C-type lectin domain containing 16A)
- CLTA (clathrin light chain A)
- CRY2 (cryptochrome circadian regulator 2)
- CTF1 (cardiotrophin 1)
- CYLD (CYLD lysine 63 deubiquitinase)
- DDX18 (DEAD-box helicase 18)
- DICER1 (dicer 1, ribonuclease III)
- DSG2 (desmoglein 2)
- DTL (denticleless E3 ubiquitin protein ligase adapter)
- ERLIN1 (ER lipid raft associated 1)
- FOXC2 (forkhead box C2)
- GDI2 (GDP dissociation inhibitor 2)
- HSP90B1 (heat shock protein 90 beta family member 1)
- HSPH1 (heat shock protein family H (Hsp110) member 1)
- HUS1 (HUS1 checkpoint clamp component)
- IGHM (immunoglobulin heavy constant mu)
- IL22RA1 (interleukin 22 receptor subunit alpha 1)
- INVS (inversin)
- ITGB3 (integrin subunit beta 3)
- KLHL21 (kelch like family member 21)
- LSM14A (LSM14A mRNA processing body assembly factor)
- LYRM1 (LYR motif containing 1)
- MELK (maternal embryonic leucine zipper kinase)
- NOTCH1 (notch receptor 1)
- NPR2 (natriuretic peptide receptor 2)
- NR0B1 (nuclear receptor subfamily 0 group B member 1)
- NREP (neuronal regeneration related protein)
- PKLR (pyruvate kinase L/R)
- PKP3 (plakophilin 3)
- POLD4 (DNA polymerase delta 4, accessory subunit)
- PTK2B (protein tyrosine kinase 2 beta)
- RNASEH2A (ribonuclease H2 subunit A)
- RNF34 (ring finger protein 34)
- SMC1A (structural maintenance of chromosomes 1A)
- SYNGR3 (synaptogyrin 3)
- VPS26C (VPS26 endosomal protein sorting factor C)
- XK (X-linked Kx blood group antigen, Kell and VPS13A binding protein)
- ZNF586 (zinc finger protein 586)

Down-regulated or lower (7):
APOBEC3A, BCL7A, ARMH3, COPB2, CLEC1B, PLCB3, GPR135
